Organism: Homo sapiens
Source: CM4AI KOLF21J CRISPRi Gene Perturbation Atlas, Harmonizome

Up-regulated genes (264):
ABCG4, ABHD10, ADAM18, ADAM20, ADH1A, AGAP6, ALX4, ANKRD30A, ANKRD53, ARHGAP39, ARMC3, ASB10, ASB17, ATP6V1C1, BHLHA9, BRD4, BRD7, BTNL2, C10orf105, C11orf42, C1orf56, C1QTNF9B, C4orf54, C8B, C9orf57,
CA7, CAPS, CASQ1, CASQ2, CAVIN2, CBLN3, CCL24, CCL27, CCL5, CCR6, CD52, CDKN1B, CFHR3, CHAT, CHMP4A, CHRM4, CIMAP2, CIMIP7, CLDN20, CNKSR1, COXFA4L2, CTXN3, CXorf65, CYP2E1, DBH,
DEFB135, DEPDC4, DKK1, DNASE2B, DSCAML1, DUSP12, DUSP15, EBLN1, ELAVL4, ELOVL4, EPHX4, EVI2A, FAAP100, FAM110D, FAM120AOS, FAM177B, FIBCD1, FIP1L1, FLT1, FSTL5, FTL, FUNDC1, GALNT1, GBX1, GDF9,
GJB6, GJC1, GJC3, GLOD5, GOLGA6C, GP1BB, GPD1, GPR150, GPR162, GRXCR2, GSTO1, GUCA1A, GYPE, GZMM, HBZ, HDAC5, HHIPL2, HIC1, HMX1, HPR, HTRA4, HUS1B, IBSP, ICAM1, IFNL4,
IGSF22, IL19, IQCF1, IRAG2, IRX4, ISLR2, ITGA10, ITGA11, JMJD7, KCMF1, KL, KRT26, LAMTOR3, LDLRAD1, LMNTD1, LONRF2, LPA, LPAR2, LRCOL1, LRRC61, LRRC8B, LRRK2, MAGEB16, MAGEB2, MAGED4,
MID1IP1, MIGA1, MILR1, MIOX, MPL, MRGPRX3, MSANTD1, MTMR11, MUC5B, MYBPC2, MYH15, MYZAP, NAPB, NAV2, NLRP7, NMD3, NNMT, NOTUM, NPC1L1, NPIPB7, NPIPB8, NUTM2B, NXPH4, NYAP2, OGG1,
ONECUT3, OOSP1, OOSP3, OPTC, OR1B1, OR2A42, OR2A7, OR2L3, OR51I2, P2RY2, P2RY6, PADI1, PADI6, PAGE4, PAPPA, PCDHB13, PCDHB6, PCDHGB3, PEAK3, PENK, PLB1, PLCH2, PLIN3, PLVAP, PNPLA1,
PRAP1, PRM1, PROX1, PSKH2, PTPN22, PUDP, PWWP2A, RAB35, RASA4, RELN, RELT, RGS11, RHCE, RNF8, RPL18, RUNX3, S100A3, S100A5, SAA1, SCG2, SCO2, SEL1L2, SELE, SGMS2, SHANK2,
SIGLEC11, SIM1, SLC14A1, SLC14A2, SLC22A10, SLC22A25, SLC39A5, SLC5A5, SMIM38, SMPD3, SNRPC, SNTN, SOSTDC1, SP140, SPAAR, SPATA46, SPATA9, SPMIP10, SPNS3, SPOCD1, SPRN, SQOR, SRARP, ST18, TANC2,
TAS2R50, TBC1D28, TBCB, TCEA3, TDRD1, TFEC, TGFB3, THTPA, TMC4, TMEM125, TMEM259, TMEM71, TMIGD3, TMOD1, TMPRSS7, TNFSF4, TRIB1, TRIM42, TRIM60, TRIM9, TUBA3D, UBA7, UGT3A1, ULK2, UNC45B,
UPK3A, USP6NL, XPA, ZFHX4, ZNF101, ZNF16, ZNF366, ZNF436, ZNF593, ZNF607, ZNF648, ZNF692, ZNF843, ZNF878

Silenced gene: H2BW1
